Organism: Homo sapiens
Source: CM4AI KOLF21J CRISPRi Gene Perturbation Atlas, Harmonizome

Up-regulated genes (246):
ABCC11, ACRBP, ACTN3, ADORA3, ADRA2A, ALCAM, ALOX15, ALPG, AMPD1, ANAPC16, ANKRD10, APELA, APOL4, ARFGAP3, ARHGAP15, ARSH, ASB5, BEX3, BLID, BSDC1, C11orf91, C1QTNF6, CALR3, CAPSL, CATIP,
CATSPERH, CCDC154, CCDC171, CCDC42, CCDC60, CCL5, CD14, CD180, CD200R1, CD80, CDC23, CELA1, CEP43, CFAP107, CGB2, CHCHD4, CHRM4, CLEC14A, CLEC2A, CLIP4, CNR2, CNTF, CNTFR, COL15A1, COL19A1,
CPA5, CPHXL, CRYGS, CSRNP3, CTXND2, CXCL1, DLK1, DLL4, DNAJB7, DOCK9, DPYSL4, DRC7, ENTPD8, ERFL, F2RL3, FAM167B, FGD4, FIBIN, FMC1, FUT3, FXYD3, GAD1, GATA3, GATA4, GFOD2,
GOLGA8K, GP1BB, GPAT2, GPR61, GPR85, GREM1, GRIN3B, GSG1, GSTM5, H1-6, H2BK1, H2BW1, HBA2, HCST, HGFAC, HIF3A, HMMR, HPR, HSPB9, HTR1B, HTR1F, IGFL3, IL10RA, IL16, IL33,
INSR, JAML, KCNA6, KCNJ12, KCNRG, KCTD8, KLF4, KRT16, LGI1, LHX2, LMX1B, LRRC15, LRRC32, LRRC36, LRRK2, LRTM3, LST1, LTF, LURAP1L, LY9, MASP2, MCRIP2, MEIOSIN, MORN5, MPL,
MRC1, MRGPRX3, MSLN, MTNR1B, MYL3, MYO16, NAPEPLD, NCOA2, NEUROD2, NIBAN3, NLRP6, NMUR2, NR1H4, NRROS, OR2W3, OXT, PADI6, PAGE4, PARP11, PAX3, PCDHA3, PCDHB11, PDILT, PECAM1, PHF24,
PI16, PLA1A, PLEK2, PLET1, PLK5, PNLIPRP2, POGLUT2, POLD3, POSTN, POTED, PPIH, PPP1CB, PRB4, PRDM12, PRPH, PRSS41, PTGDR, PWWP3A, RABGAP1L, RBKS, RBM4, REEP5, RNF217, RNF31, ROM1,
RSPH10B, S100A1, SAR1A, SASH3, SCN3A, SEC24D, SELPLG, SFPQ, SH3TC1, SIGLEC15, SIGLEC16, SIPA1L1, SIX6, SLC23A2, SLC2A5, SLC30A2, SLC52A1, SLC5A8, SLC6A12, SLC7A4, SMCP, SMIM36, SNRNP200, SNX24, SP5,
SPAAR, SPATA1, SPATA31G1, SPIC, SPOCK3, SPOP, SSTR1, SSUH2, STING1, STK17B, STOML3, SUN5, TAS2R5, TBC1D28, TBC1D3I, TDRD6, TEX101, TGFBI, TMEM121, TMEM132C, TMEM132D, TMEM204, TMEM265, TMTC4, TNFRSF21,
TRAIP, TSC22D1, TSPAN9, TSSK1B, TTC39B, TUT7, UBL4B, VPREB3, WASHC2C, WDR88, XCR1, YKT6, YY1AP1, ZAR1L, ZNF222, ZNF536, ZNF548, ZNF556, ZNF708, ZNF880, ZPLD1

Silenced gene: NONO
